BRD-K88119862
Homo sapiens, Harmonizome dataset LINCS L1000 CMAP Chemical Perturbation Consensus Signatures

Set type: small molecule perturbation
Association: gene-small molecule associations by differential expression of gene following small molecule perturbation
Measurement: gene expression by L1000 assay

Increased expression (144):
- UBE2E1 (ubiquitin conjugating enzyme E2 E1)
- UBE2K (ubiquitin conjugating enzyme E2 K)
- SGCE (sarcoglycan epsilon)
- MORC4 (MORC family CW-type zinc finger 4)
- ADSS2 (adenylosuccinate synthase 2)
- NEAT1 (nuclear paraspeckle assembly transcript 1)
- REPS1 (RALBP1 associated Eps domain containing 1)
- FZD6 (frizzled class receptor 6)
- ARF6 (ARF GTPase 6)
- DIO2 (iodothyronine deiodinase 2)
- GRK4 (G protein-coupled receptor kinase 4)
- RGS17 (regulator of G protein signaling 17)
- MCM3AP-AS1 (MCM3AP antisense RNA 1)
- SH3BGRL (SH3 domain binding glutamate rich protein like)
- SHC3 (SHC adaptor protein 3)
- AGO2 (argonaute RISC catalytic component 2)
- OPN3 (opsin 3)
- PMS2P3 (PMS1 homolog 2, mismatch repair system component pseudogene 3)
- ANKRD1 (ankyrin repeat domain 1)
- ADAM17 (ADAM metallopeptidase domain 17)
- RBM47 (RNA binding motif protein 47)
- PGK1 (phosphoglycerate kinase 1)
- BZW2 (basic leucine zipper and W2 domains 2)
- NCF2 (neutrophil cytosolic factor 2)
- GUSBP3 (GUSB pseudogene 3)
- PDE4B (phosphodiesterase 4B)
- TSEN2 (tRNA splicing endonuclease subunit 2)
- CD55 (CD55 molecule (Cromer blood group))
- SSBP1 (single stranded DNA binding protein 1)
- AKR1B10 (aldo-keto reductase family 1 member B10)
- ATP8B1 (ATPase phospholipid transporting 8B1)
- MAK (male germ cell associated kinase)
- FRAS1 (Fraser extracellular matrix complex subunit 1)
- UTRN (utrophin)
- RLBP1 (retinaldehyde binding protein 1)
- GOLPH3 (golgi phosphoprotein 3)
- ABCC1 (ATP binding cassette subfamily C member 1 (ABCC1 blood group))
- ADORA3 (adenosine A3 receptor)
- ZMYND11 (zinc finger MYND-type containing 11)
- KCNJ5 (potassium inwardly rectifying channel subfamily J member 5)
- OXTR (oxytocin receptor)
- HNRNPK (heterogeneous nuclear ribonucleoprotein K)
- IVD (isovaleryl-CoA dehydrogenase)
- ALPK1 (alpha kinase 1)
- SLC16A10 (solute carrier family 16 member 10)
- AKAP1 (A-kinase anchoring protein 1)
- CHRNA6 (cholinergic receptor nicotinic alpha 6 subunit)
- MYC (MYC proto-oncogene, bHLH transcription factor)
- ARSF (arylsulfatase F)
- IER3 (immediate early response 3)
- TAGLN2 (transgelin 2)
- SH3TC1 (SH3 domain and tetratricopeptide repeats 1)
- FOXD1 (forkhead box D1)
- DUSP12 (dual specificity phosphatase 12)
- OGG1 (8-oxoguanine DNA glycosylase)
- PMS2P5 (PMS1 homolog 2, mismatch repair system component pseudogene 5)
- PUS7 (pseudouridine synthase 7)
- CLDN18 (claudin 18)
- AZIN1 (antizyme inhibitor 1)
- HAUS2 (HAUS augmin like complex subunit 2)
- SLC25A32 (solute carrier family 25 member 32)
- NOL8 (nucleolar protein 8)
- NBEA (neurobeachin)
- IL18 (interleukin 18)
- ATRX (ATRX chromatin remodeler)
- HDGFL3 (HDGF like 3)
- ARAP3 (ArfGAP with RhoGAP domain, ankyrin repeat and PH domain 3)
- ASAP1 (ArfGAP with SH3 domain, ankyrin repeat and PH domain 1)
- ME1 (malic enzyme 1)
- ZNF160 (zinc finger protein 160)
- RNF115 (ring finger protein 115)
- LYPLA1 (lysophospholipase 1)
- AGPAT5 (1-acylglycerol-3-phosphate O-acyltransferase 5)
- TNFRSF11A (TNF receptor superfamily member 11a)
- SCN2A (sodium voltage-gated channel alpha subunit 2)
- FZD3 (frizzled class receptor 3)
- SLC30A3 (solute carrier family 30 member 3)
- CTNNAL1 (catenin alpha like 1)
- EIF3E (eukaryotic translation initiation factor 3 subunit E)
- SERHL2 (serine hydrolase like 2)
- KRIT1 (KRIT1 ankyrin repeat containing)
- EMC8 (ER membrane protein complex subunit 8)
- ZNF706 (zinc finger protein 706)
- CSGALNACT1 (chondroitin sulfate N-acetylgalactosaminyltransferase 1)
- MGST2 (microsomal glutathione S-transferase 2)
- CTTN (cortactin)
- DIP2A (DIP2 acetate--CoA ligase A)
- KCNK1 (potassium two pore domain channel subfamily K member 1)
- SLC4A7 (solute carrier family 4 member 7)
- ADORA2B (adenosine A2b receptor)
- CAV2 (caveolin 2)
- PRPF39 (pre-mRNA processing factor 39)
- GCNT3 (glucosaminyl (N-acetyl) transferase 3, mucin type)
- BMAL2 (basic helix-loop-helix ARNT like 2)
- CRCP (CGRP receptor component)
- FLVCR2 (FLVCR choline and putative heme transporter 2)
- SIRPA (signal regulatory protein alpha)
- CLEC16A (C-type lectin domain containing 16A)
- BDNF (brain derived neurotrophic factor)
- C2orf72 (chromosome 2 open reading frame 72)
- RGS10 (regulator of G protein signaling 10)
- ARL14 (ARF like GTPase 14)
- IQSEC2 (IQ motif and Sec7 domain ArfGEF 2)
- TRA2A (transformer 2 alpha homolog)
- FRMD8 (FERM domain containing 8)
- L3MBTL1 (L3MBTL histone methyl-lysine binding protein 1)
- MBTD1 (mbt domain containing 1)
- PNMT (phenylethanolamine N-methyltransferase)
- FKBP5 (FKBP prolyl isomerase 5)
- CYP21A2 (cytochrome P450 family 21 subfamily A member 2)
- MFSD6 (major facilitator superfamily domain containing 6)
- SLC4A4 (solute carrier family 4 member 4)
- KLHL4 (kelch like family member 4)
- SOS1 (SOS Ras/Rac guanine nucleotide exchange factor 1)
- IL1R2 (interleukin 1 receptor type 2)
- HPCAL1 (hippocalcin like 1)
- ATP1B2 (ATPase Na+/K+ transporting subunit beta 2)
- APRT (adenine phosphoribosyltransferase)
- DELE1 (DAP3 binding cell death enhancer 1)
- LYRM2 (LYR motif containing 2)
- COQ6 (coenzyme Q6, monooxygenase)
- CCT6B (chaperonin containing TCP1 subunit 6B)
- CCNC (cyclin C)
- CAMK1D (calcium/calmodulin dependent protein kinase ID)
- NAA35 (N-alpha-acetyltransferase 35, NatC auxiliary subunit)
- CSNK1D (casein kinase 1 delta)
- RPL41 (ribosomal protein L41)
- ECHDC1 (ethylmalonyl-CoA decarboxylase 1)
- FAS (Fas cell surface death receptor)
- RAN (RAN, member RAS oncogene family)
- DARS1 (aspartyl-tRNA synthetase 1)
- ANXA3 (annexin A3)
- RPL23AP32 (ribosomal protein L23a pseudogene 32)
- MAP2 (microtubule associated protein 2)
- RPS4X (ribosomal protein S4 X-linked)
- MIR9-1HG (MIR9-1 host gene)
- GGTLC2 (gamma-glutamyltransferase light chain 2)
- PLK3 (polo like kinase 3)
- BCAT1 (branched chain amino acid transaminase 1)
- MAPKAPK3 (MAPK activated protein kinase 3)
- PRDX3 (peroxiredoxin 3)
- ART3 (ADP-ribosyltransferase 3 (inactive))
- CHMP5 (charged multivesicular body protein 5)
- ARHGAP12 (Rho GTPase activating protein 12)

Decreased expression (194):
RBM6 SERPING1 TERF2IP P3H1 C2 ARHGAP1 ZNF24 PSMD3 FXR2 UBE2C COL16A1 ANAPC5 EXT2 NDUFS3 CD248 TMEM176A DPF2 RRBP1 ARHGAP19 TMEM176B RBM22 MFN2 RBM10 TXLNA CEACAM21
OLFML1 COL6A2 NSD3 SLC22A1 AGPAT1 GZMB COL3A1 MYOD1 ERCC5 RETREG3 USP47 GYPE ACP2 MASP2 HMCES HOXC10 BSCL2 ZFP36L2 FANCG LUZP1 MEST DHRS1 F11R KIFC1 EIF4G3
PLOD3 ACTR1A TAF5 AIP CXCL6 ATG13 NDC80 RGS3 MICU1 CKAP5 CTCF COL1A1 SUN2 KLC1 KIF2C RASIP1 SAFB STIM1 LY6G6D XCL1 PARK7 PPFIA1 DDHD2 CDK11A ASH2L
KLHDC10 CPN2 FXYD1 UBE2S AKR7A2 COL1A2 MFAP1 MYCL IGFBP2 POLR2H CEP104 ST18 CLEC11A ERLIN1 PRAF2 DIABLO MYH3 SEC61A1 LDLRAP1 ELOA WRAP73 AOAH SEMA4C ARFGAP2 DCPS
GOT2 COL5A2 IL24 SELP CENPE GYS2 SNX6 COL15A1 IFT54 C11orf24 GNB1 CCDC81 LTK GOLGA3 DNTTIP2 F10 ESYT1 C1R INTS5 CCNF SERPINH1 CDH15 ILRUN MMP2 POLR3B
RBM14 EXOSC10 SLC67A2 PIK3R4 DHX8 EMILIN1 VCPIP1 THOC1 TRIM58 ECHDC2 KBTBD4 NDN MUL1 VAMP3 CCS MAST1 CXXC1 ENTPD7 TMEM41B KCTD2 PIM2 KLRK1 PRKAB1 SMPD1 RACGAP1
ISLR ARMH3 PARP1 PIK3CB COL6A1 CHIA THNSL2 RYBP B3GAT3 PCOLCE PRDM4 ACO2 PPP6R3 CDCA8 BMS1 TROAP EGFL6 SACM1L YKT6 SIDT2 LMNB1 SENP5 NSD1 COL2A1 PARL
LMAN2 SERPIND1 CDKN2D OSBP LAX1 DHX16 SAA3P MEOX1 RTN3 ADRA2C CTAG2 TMCC2 NOC2L KIFBP DHRS3 SPAG5 RIC8B LIMS2 MPHOSPH10
